Organism: Homo sapiens
Source: Harmonizome dataset LINCS L1000 CMAP Signatures of Differentially Expressed Genes for Small Molecules
Set type: small molecule perturbation
Association: gene-small molecule associations by differential expression of gene following small molecule perturbation
Measurement: gene expression by L1000 assay

Increased expression (114):
- 1060P11.3
- AKR1B10 (aldo-keto reductase family 1 member B10)
- AKR1C1 (aldo-keto reductase family 1 member C1)
- AKR1C2 (aldo-keto reductase family 1 member C2)
- ALDOC (aldolase, fructose-bisphosphate C)
- ALOX5 (arachidonate 5-lipoxygenase)
- AMIGO2 (adhesion molecule with Ig like domain 2)
- AREG (amphiregulin)
- ARG2 (arginase 2)
- ASS1 (argininosuccinate synthase 1)
- CCL20 (C-C motif chemokine ligand 20)
- CD24 (CD24 molecule)
- CD9 (CD9 molecule)
- CHI3L1 (chitinase 3 like 1)
- CHST15 (carbohydrate sulfotransferase 15)
- CLC (Charcot-Leyden crystal galectin)
- CLDND1 (claudin domain containing 1)
- CLEC2B (C-type lectin domain family 2 member B)
- CLEC5A (C-type lectin domain containing 5A)
- CRABP2 (cellular retinoic acid binding protein 2)
- CYP51A1 (cytochrome P450 family 51 subfamily A member 1)
- DHCR24 (24-dehydrocholesterol reductase)
- DHCR7 (7-dehydrocholesterol reductase)
- DIPK1A (divergent protein kinase domain 1A)
- EDEM1 (ER degradation enhancing alpha-mannosidase like protein 1)
- EXT1 (exostosin glycosyltransferase 1)
- FDFT1 (farnesyl-diphosphate farnesyltransferase 1)
- FGG (fibrinogen gamma chain)
- FTH1 (ferritin heavy chain 1)
- G6PD (glucose-6-phosphate dehydrogenase)
- GCLC (glutamate-cysteine ligase catalytic subunit)
- GLRX (glutaredoxin)
- GNPDA1 (glucosamine-6-phosphate deaminase 1)
- GPNMB (glycoprotein nmb)
- GPX2 (glutathione peroxidase 2)
- GRN (granulin precursor)
- GSDMB (gasdermin B)
- GULP1 (GULP PTB domain containing engulfment adaptor 1)
- H1-2 (H1.2 linker histone, cluster member)
- HBP1 (HMG-box transcription factor 1)
- HERPUD1 (homocysteine inducible ER protein with ubiquitin like domain 1)
- HMGCR (3-hydroxy-3-methylglutaryl-CoA reductase)
- HMGCS1 (3-hydroxy-3-methylglutaryl-CoA synthase 1)
- IDI1 (isopentenyl-diphosphate delta isomerase 1)
- IGFBP2 (insulin like growth factor binding protein 2)
- IGKV4-1 (immunoglobulin kappa variable 4-1)
- INSIG1 (insulin induced gene 1)
- JAG1 (jagged canonical Notch ligand 1)
- JCHAIN (joining chain of multimeric IgA and IgM)
- KLHL9 (kelch like family member 9)
- LAMP2 (lysosome associated membrane protein 2)
- LDLR (low density lipoprotein receptor)
- LDOC1 (LDOC1 regulator of NFKB signaling)
- LPAR6 (lysophosphatidic acid receptor 6)
- LSS (lanosterol synthase)
- MAN1A1 (mannosidase alpha class 1A member 1)
- MAOA (monoamine oxidase A)
- MS4A3 (membrane spanning 4-domains A3)
- MSMO1 (methylsterol monooxygenase 1)
- MTUS1 (microtubule associated scaffold protein 1)
- MXI1 (MAX interactor 1, dimerization protein)
- NCF2 (neutrophil cytosolic factor 2)
- NPC1 (NPC intracellular cholesterol transporter 1)
- NRP1 (neuropilin 1)
- NSDHL (NAD(P) dependent 3-beta-hydroxysteroid dehydrogenase NSDHL)
- NT5E (5'-nucleotidase ecto)
- NUPR1 (nuclear protein 1, transcriptional regulator)
- OLFM4 (olfactomedin 4)
- PEG10 (paternally expressed 10)
- PFKFB3 (6-phosphofructo-2-kinase/fructose-2,6-biphosphatase 3)
- PIK3CA (phosphatidylinositol-4,5-bisphosphate 3-kinase catalytic subunit alpha)
- PLA2G4A (phospholipase A2 group IVA)
- PON3 (paraoxonase 3)
- POU2AF1 (POU class 2 homeobox associating factor 1)
- PRG2 (proteoglycan 2, pro eosinophil major basic protein)
- PRKCQ (protein kinase C theta)
- PTGER4 (prostaglandin E receptor 4)
- QPCT (glutaminyl-peptide cyclotransferase)
- RAPGEF5 (Rap guanine nucleotide exchange factor 5)
- RGCC (regulator of cell cycle)
- RNASE1 (ribonuclease A family member 1, pancreatic)
- RTN1 (reticulon 1)
- S100A8 (S100 calcium binding protein A8)
- SC5D (sterol-C5-desaturase)
- SCD (stearoyl-CoA desaturase)
- SCPEP1 (serine carboxypeptidase 1)
- SERINC5 (serine incorporator 5)
- SERPINA1 (serpin family A member 1)
- SGK1 (serum/glucocorticoid regulated kinase 1)
- SH3BGRL (SH3 domain binding glutamate rich protein like)
- SLC5A3 (solute carrier family 5 member 3)
- SLC6A8 (solute carrier family 6 member 8)
- SLC7A11 (solute carrier family 7 member 11)
- SLC7A7 (solute carrier family 7 member 7)
- SPP1 (secreted phosphoprotein 1)
- SQLE (squalene epoxidase)
- SQSTM1 (sequestosome 1)
- ST3GAL5 (ST3 beta-galactoside alpha-2,3-sialyltransferase 5)
- TFPI (tissue factor pathway inhibitor)
- TLE4 (TLE family member 4, transcriptional corepressor)
- TNFRSF17 (TNF receptor superfamily member 17)
- TPP1 (tripeptidyl peptidase 1)
- TRIB3 (tribbles pseudokinase 3)
- TRIM2 (tripartite motif containing 2)
- TSC22D3 (TSC22 domain family member 3)
- TXNIP (thioredoxin interacting protein)
- UGDH (UDP-glucose 6-dehydrogenase)
- VAMP1 (vesicle associated membrane protein 1)
- VAT1 (vesicle amine transport 1)
- VEGFA (vascular endothelial growth factor A)
- VNN1 (vanin 1)
- VTCN1 (V-set domain containing T cell activation inhibitor 1)
- WIPI1 (WD repeat domain, phosphoinositide interacting 1)
- XIST (X inactive specific transcript)

Decreased expression (97):
- ACACB (acetyl-CoA carboxylase beta)
- ACTA2 (actin alpha 2, smooth muscle)
- ANP32E (acidic nuclear phosphoprotein 32 family member E)
- AURKA (aurora kinase A)
- AURKB (aurora kinase B)
- BAG2 (BAG cochaperone 2)
- BIRC5 (baculoviral IAP repeat containing 5)
- BLM (BLM RecQ like helicase)
- BST2 (bone marrow stromal cell antigen 2)
- BUB1 (BUB1 mitotic checkpoint serine/threonine kinase)
- CASP2 (caspase 2)
- CBR3 (carbonyl reductase 3)
- CCNA2 (cyclin A2)
- CCNF (cyclin F)
- CDC20 (cell division cycle 20)
- CDH2 (cadherin 2)
- CDK1 (cyclin dependent kinase 1)
- CDKN3 (cyclin dependent kinase inhibitor 3)
- CENPA (centromere protein A)
- CENPF (centromere protein F)
- CEP55 (centrosomal protein 55)
- COL3A1 (collagen type III alpha 1 chain)
- CRIP1 (cysteine rich protein 1)
- DCN (decorin)
- DLGAP5 (DLG associated protein 5)
- DNMT3B (DNA methyltransferase 3 beta)
- ELK3 (ETS transcription factor ELK3)
- FABP5 (fatty acid binding protein 5)
- FANCI (FA complementation group I)
- FBLN5 (fibulin 5)
- FSTL1 (follistatin like 1)
- GATM (glycine amidinotransferase)
- GMDS (GDP-mannose 4,6-dehydratase)
- GPM6B (glycoprotein M6B)
- H2AX (H2A.X variant histone)
- HDGFL3 (HDGF like 3)
- HES1 (hes family bHLH transcription factor 1)
- HMMR (hyaluronan mediated motility receptor)
- HOXC6 (homeobox C6)
- HSP90AA1 (heat shock protein 90 alpha family class A member 1)
- HSPD1 (heat shock protein family D (Hsp60) member 1)
- ID1 (inhibitor of DNA binding 1)
- IGFBP7 (insulin like growth factor binding protein 7)
- KIF14 (kinesin family member 14)
- KIF20A (kinesin family member 20A)
- KRT7 (keratin 7)
- LUM (lumican)
- MAD2L1 (mitotic arrest deficient 2 like 1)
- MAP2K6 (mitogen-activated protein kinase kinase 6)
- ME2 (malic enzyme 2)
- MELK (maternal embryonic leucine zipper kinase)
- MICAL2 (microtubule associated monooxygenase, calponin and LIM domain containing 2)
- MIS18A (MIS18 kinetochore protein A)
- MKI67 (marker of proliferation Ki-67)
- MT1M (metallothionein 1M)
- MTA1 (metastasis associated 1)
- MYCBP (MYC binding protein)
- NMI (N-myc and STAT interactor)
- NOLC1 (nucleolar and coiled-body phosphoprotein 1)
- PAK1 (p21 (RAC1) activated kinase 1)
- PBK (PDZ binding kinase)
- PCLAF (PCNA clamp associated factor)
- PODXL (podocalyxin like)
- POSTN (periostin)
- PPP2R3C (protein phosphatase 2 regulatory subunit B''gamma)
- PTN (pleiotrophin)
- RAD51C (RAD51 paralog C)
- RBP1 (retinol binding protein 1)
- RCN1 (reticulocalbin 1)
- RPS11 (ribosomal protein S11)
- RRM1 (ribonucleotide reductase catalytic subunit M1)
- S100A2 (S100 calcium binding protein A2)
- SEMA5A (semaphorin 5A)
- SLIRP (SRA stem-loop interacting RNA binding protein)
- SMS (spermine synthase)
- SNRPF (small nuclear ribonucleoprotein polypeptide F)
- SORBS1 (sorbin and SH3 domain containing 1)
- SORD (sorbitol dehydrogenase)
- SOX9 (SRY-box transcription factor 9)
- SPRR3 (small proline rich protein 3)
- TACC3 (transforming acidic coiled-coil containing protein 3)
- TAGLN (transgelin)
- TFF3 (trefoil factor 3)
- TNC (tenascin C)
- TNFAIP2 (TNF alpha induced protein 2)
- TNFAIP6 (TNF alpha induced protein 6)
- TOP2A (DNA topoisomerase II alpha)
- TPM1 (tropomyosin 1)
- TPX2 (TPX2 microtubule nucleation factor)
- TRIP13 (thyroid hormone receptor interactor 13)
- TSPAN8 (tetraspanin 8)
- TUBB3 (tubulin beta 3 class III)
- TUBB4B (tubulin beta 4B class IVb)
- UBE2S (ubiquitin conjugating enzyme E2 S)
- UPK1B (uroplakin 1B)
- WIF1 (Wnt inhibitory factor 1)
- ZWILCH (zwilch kinetochore protein)

Gene set: BRD-A06276885_N-Benzylnaltrindole hydrochloride_HCC515_24.0_h_10.0_um
